# MGS1190 Murine age11to12mo soleus calpain3 KO C3KO v WT GSE33931

Organism: Mus musculus
Source: Enrichr library SysMyo Muscle Gene Sets
Set type: genes differentially expressed in disease samples or models against controls
Resource: http://sys-myo.rhcloud.com/

Down-regulated or lower (9):
- Oip5os1 (Opa interacting protein 5, opposite strand 1)
- Ndufaf1 (NADH:ubiquinone oxidoreductase complex assembly factor 1)
- Mlh3 (mutL homolog 3)
- Zmym4 (zinc finger, MYM-type 4)
- H2-K1 (histocompatibility 2, K1, K region)
- Capn3 (calpain 3)
- Ccdc32 (coiled-coil domain containing 32)
- Mapda (N6-Methyl-AMP deaminase)
- Dstn (destrin)

Study: GSE33931
